Proximity Unravels Interplay Arid1A GSE131673 1
Mus musculus, Enrichr library RNAseq Automatic GEO Signatures Mouse

Study: GSE131673
Set type: genes differentially expressed between conditions of a GEO RNA-seq study

Up-regulated or higher (250):
Nfat5, H2-Q5, Cep97, Lynx1, Junb, Resf1, Ms4a6b, Dnai4, Rb1cc1, Gvin1, Nedd4l, Anxa6, Tspan13, Acp6, Ptprc, Sptbn1, Pdk1, AW011738, B3gnt5, St8sia4, Parp14, Ahnak, Dlgap4, Slamf6, Atxn7l1,
Trgc3, Tcf12, Rasgrp1, Susd1, Tbc1d9b, Dtx3l, Gm12185, Klhl24, Tex26, Oasl2, Plekha7, Frat2, Mbd2, Vim, Arhgap25, Marcks, Itgal, Il17ra, Iqgap1, Synpo2, Dtx1, Itm2b, Xylt1, Pten, Gbp5,
Myof, Uaca, A930003A15Rik, Dock10, Ifit1, Gprin3, Fli1, Chsy1, Runx3, Deptor, Tgtp2, Nfkbiz, Macf1, Kmt2a, Lpar6, Agfg1, Neb, Tshb, Cd3g, Ctsc, Gnb4, Rest, Lmcd1, Cd53, Ifi209,
Jun, Pon2, Arhgap45, Trim30a, Mboat1, Ptprn, Trgc2, Ctla2a, Tsc22d1, Sell, Mbtd1, Il17rb, Bpifc, Zeb2, Klhl42, Lgals1, Aff1, Isg15, Bmf, Kbtbd11, Tox, Tgtp1, Tacc1, H2-T23, Cyp2j6,
Rbm5, Aldh1b1, Adgre5, Emp1, Atp1a1, Rab37, Ptbp3, Trgc1, Foxj2, Gvin2, Ano6, Aak1, Cytip, St8sia1, Socs2, Jakmip1, Abtb2, Slc44a2, Rreb1, Rapgef2, Akr1c13, Dusp5, Gbp9, Ddx60, Il2ra,
Zfp36l1, Stat1, Ifit1bl1, Eef2k, Tram2, Gvin4, Appl1, Wnk1, Desi1, H2-Oa, Baz2a, Strip2, Gvin-ps4, Cd48, Tm9sf2, Necab1, Disp1, Ly6d, Clec2d, Igtp, Trp53inp1, Kansl1l, Dap, Phip, Polr3b,
H2-Q7, Gbp7, Sh3kbp1, Utrn, Pik3ip1, Tax1bp1, Zbtb10, Hmgcs2, Pcyt1a, Metap2, Fyb1, Zbp1, Lrrc8c, Mpzl2, Pitpnc1, Fos, Crebbp, Serpinb1a, Tmtc2, Actn1, Arid1b, Snx13, Stk4, Cdkn1a, Atp8a1,
Rnf157, Serpinb9, Zcchc2, Trim25, Hibadh, Mpp1, Tcf7l2, Trim26, Evpl, Ap3m2, Srp68, Hbp1, Hdac9, Adam11, Maf, Spats2l, Slc25a23, Gls, Nfkbia, Gvin-ps6, H2-Q10, Nherf1, Atp6v0a1, Ankrd12, Plekhg2,
Cblb, Ftl1, Fosb, Klf6, Aqp11, Smc4, Rabgap1l, Gbp2, Nckap5, Foxo3, Esm1, Acss1, Themis2, B4galt1, Tspan2, Abr, Serinc3, Zfp36, Ly6c1, Tbc1d10c, Evi2b, Ern1, Fbxl5, Klf2, Gm2a,
H2-D1, Irgm2, Patz1, Gbp4, B2m, Ssh2, Fgd6, H2-K1, Bst1, Ptms, Tut4, Slfn2, Mcoln3, Rasal1, Il7r, Samd9l, Parp9, Mier1, Magi3, Bmp2k, Blcap, Itga4, Anxa2, Gvin3, Myb

Down-regulated or lower (249):
Ephb2, Kmt5a, Ccr9, Cbx5, H2ac15, E2f2, Idi1, Il12rb2, Tmem120b, Ttk, Tgfbr1, E2f4, Gm10182, Col15a1, Gse1, HIST1H2AP, Septin11, Kif4, Kif15, Nucks1, E2f1, H2bc7, Utp14b, Pgam1, Ccne2,
H3c15, Ranbp1, Syngr2, Mcm6, Zbtb18, Ikzf3, Mif, Zcchc24, H2bc14, Hmga1, Podnl1, Sh2d2a, Lef1, Esco2, Hoxa7, Tpcn1, Slc16a5, Clspn, H1f4, Kntc1, Nwd1, Cad, Rag1, Ndrg1, Hnrnpab,
Lcp1, Ldlr, Bmp7, Kcnh3, Rad51, Ncoa1, Ppia, Duxbl1, Cpne2, Ybx3, Slc66a3, Rapgef3, Bid, Vwce, Lyar, Gins2, Cdh23, Nrp1, Elfn2, H2bc3, Mki67, Rrm1, Idh2, Rapgef5, Tagln2,
Slc25a5, Hmgb2, Endou, Cdc6, Epb41l4a, Spred2, Tmem176b, Pcna, Card10, Plxdc1, Nop2, Pbk, Itgae, Rpa1, Coro1a, Pole, Ttll9, Ssbp3, Nusap1, Atic, Chrna9, Ung, E2f8, Fkbp5, Rrm2,
Anln, Mia2, Ccdc18, Scart1, Pag1, Exo1, Fasn, Galnt6, Pabpc4, Ppp1r14b, Zbed4, Gm10053, Tfdp1, Whrn, H2ac11, S100a11, Atad2, Cyfip2, H2bc12, Dhfr, U2af1, Depdc1a, Camk4, Pdrg1, Mcm10,
Nasp, Akap12, H1f3, Ube2c, St3gal1, Fignl1, Gm12503, Dut, Stox2, Tpst1, Grifin, H2ac20, Ybx1, Fam163b, H3c2, Prkar2a, Arl4c, Ccna2, Tuba1b, Ccnb2, Top2a, Ipo5, Mpp4, Trp53i11, H3c13,
H2ac7, Ncapg2, H6pd, Hells, Myo5a, Mcm2, Uhrf1, Gapdh, Scn4b, Hmmr, Tpx2, H1f5, Smarcd2, Camkv, Kif18b, Aurkb, Hsdl1, Tcf7, Cep170b, Acaca, Rab11fip4, Slc43a3, Camsap2, Mcm4, Cyp51,
Galnt3, Slc43a1, Tk1, Aspm, Dyrk4, Cpxm1, Fdps, Itk, Rps17, Hspd1, Lsp1, Pgk1, Tdrd5, Chst8, Cdca7, Atp13a2, Hdac4, Knl1, Tcp1, H1f1, Cpt1a, Mybl2, Hpcal1, Dnmt1, Med12l,
Odc1, Mcm3, Mthfd1, Pclaf, Ncapg, Nr3c1, Lrp1, Bub1, Epcam, Slc7a5, Myo18a, Cd3e, Dcakd, Kif11, Dtl, Haspin, Spib, Hmgn2, Lig1, Gpr25, Rac2, Set, Ubash3a, Ldhb, Ccnb1,
Hmgcs1, H2bc13, Ran, Pkm, Arhgap19, Smo, Mcm5, Kpna2, Gm3696, Srebf2, Adamtsl2, Atp2a3, Klc3, Cdk2ap1, H3c1, Rap1gap2, Cd82, Srm, Igsf3, Emid1, Nuf2, Ipo7, Nap1l1, Ada
